Cytarabine_NCI-H596
Homo sapiens, Harmonizome dataset Tahoe Therapeutics Tahoe 100M Perturbation Atlas

Cytarabine perturbation in NCI-H596 cell line (Tahoe Therapeutics)

Set type: drug perturbation
Association: gene-drug perturbation associations by differential expression of gene following drug perturbation
Measurement: gene expression by RNA-seq

Increased expression (100):
- TRIO (trio Rho guanine nucleotide exchange factor)
- IGFBP3 (insulin like growth factor binding protein 3)
- ELL2 (elongation factor for RNA polymerase II 2)
- SMURF1 (SMAD specific E3 ubiquitin protein ligase 1)
- PLOD2 (procollagen-lysine,2-oxoglutarate 5-dioxygenase 2)
- MYCBP2 (MYC binding protein 2)
- SERPINE1 (serpin family E member 1)
- TSC22D2 (TSC22 domain family member 2)
- UBA6 (ubiquitin like modifier activating enzyme 6)
- CD44 (CD44 molecule (IN blood group))
- GRB10 (growth factor receptor bound protein 10)
- CALU (calumenin)
- PPFIBP1 (PPFIB scaffold protein 1)
- RICTOR (RPTOR independent companion of MTOR complex 2)
- SPAG9 (sperm associated antigen 9)
- S100A10 (S100 calcium binding protein A10)
- TXNRD1 (thioredoxin reductase 1)
- GADD45B (growth arrest and DNA damage inducible beta)
- TBL1XR1 (TBL1X/Y related 1)
- MARCHF6 (membrane associated ring-CH-type finger 6)
- ZFAND3 (zinc finger AN1-type containing 3)
- DTNA (dystrobrevin alpha)
- OGA (O-GlcNAcase)
- ANXA2 (annexin A2)
- FNDC3B (fibronectin type III domain containing 3B)
- KTN1 (kinectin 1)
- MMAB (metabolism of cobalamin associated B)
- TOP1 (DNA topoisomerase I)
- ACTN4 (actinin alpha 4)
- TMSB10 (thymosin beta 10)
- ALCAM (activated leukocyte cell adhesion molecule)
- LRRFIP1 (LRR binding FLII interacting protein 1)
- UBR5 (ubiquitin protein ligase E3 component n-recognin 5)
- SRPK2 (SRSF protein kinase 2)
- ITGA2 (integrin subunit alpha 2)
- YWHAZ (tyrosine 3-monooxygenase/tryptophan 5-monooxygenase activation protein zeta)
- NDRG1 (N-myc downstream regulated 1)
- SLTM (SAFB like transcription modulator)
- PMEPA1 (prostate transmembrane protein, androgen induced 1)
- ANKRD11 (ankyrin repeat domain 11)
- GPRC5A (G protein-coupled receptor class C group 5 member A)
- NAMPT (nicotinamide phosphoribosyltransferase)
- ATP2B1 (ATPase plasma membrane Ca2+ transporting 1)
- TRA2A (transformer 2 alpha homolog)
- ATXN1 (ataxin 1)
- KMT2E (lysine methyltransferase 2E (inactive))
- ESYT2 (extended synaptotagmin 2)
- COG5 (component of oligomeric golgi complex 5)
- ACTG1 (actin gamma 1)
- PDPK1 (3-phosphoinositide dependent protein kinase 1)
- COL8A1 (collagen type VIII alpha 1 chain)
- FLNB (filamin B)
- BIRC6 (baculoviral IAP repeat containing 6)
- AKAP12 (A-kinase anchoring protein 12)
- FXR1 (FMR1 autosomal homolog 1)
- MAP3K2 (mitogen-activated protein kinase kinase kinase 2)
- IGF2BP2 (insulin like growth factor 2 mRNA binding protein 2)
- SMAD3 (SMAD family member 3)
- PDE10A (phosphodiesterase 10A)
- LUC7L3 (LUC7 like 3 pre-mRNA splicing factor)
- EZR (ezrin)
- PTPN12 (protein tyrosine phosphatase non-receptor type 12)
- COL5A2 (collagen type V alpha 2 chain)
- MED13L (mediator complex subunit 13L)
- NCOA3 (nuclear receptor coactivator 3)
- RBM39 (RNA binding motif protein 39)
- YWHAG (tyrosine 3-monooxygenase/tryptophan 5-monooxygenase activation protein gamma)
- MAP4K4 (mitogen-activated protein kinase kinase kinase kinase 4)
- PRKD3 (protein kinase D3)
- STC1 (stanniocalcin 1)
- DYNC1H1 (dynein cytoplasmic 1 heavy chain 1)
- FN1 (fibronectin 1)
- GPC6 (glypican 6)
- PICALM (phosphatidylinositol binding clathrin assembly protein)
- NFIA (nuclear factor I A)
- MATR3 (matrin 3)
- AGAP1 (ArfGAP with GTPase domain, ankyrin repeat and PH domain 1)
- MARCHF7 (membrane associated ring-CH-type finger 7)
- HSPH1 (heat shock protein family H (Hsp110) member 1)
- ANKRD17 (ankyrin repeat domain 17)
- HDLBP (high density lipoprotein binding protein)
- OSBPL8 (oxysterol binding protein like 8)
- DCBLD2 (discoidin, CUB and LCCL domain containing 2)
- ELOVL5 (ELOVL fatty acid elongase 5)
- TCF12 (transcription factor 12)
- TAF15 (TATA-box binding protein associated factor 15)
- CAMK2D (calcium/calmodulin dependent protein kinase II delta)
- ANKRD12 (ankyrin repeat domain 12)
- GMDS (GDP-mannose 4,6-dehydratase)
- EGFR (epidermal growth factor receptor)
- ELF2 (E74 like ETS transcription factor 2)
- CERS6 (ceramide synthase 6)
- PDLIM5 (PDZ and LIM domain 5)
- USP34 (ubiquitin specific peptidase 34)
- DOCK5 (dedicator of cytokinesis 5)
- P4HB (prolyl 4-hydroxylase subunit beta)
- ARRDC3 (arrestin domain containing 3)
- BBX (BBX high mobility group box domain containing)
- CANX (calnexin)
- AKAP9 (A-kinase anchoring protein 9)

Decreased expression (100):
HSP90AA1 GAPDH PDE4D TPT1 PABPC1 JMJD1C GOLGB1 RPS19 EXT1 ZSWIM6 RPS6 ROBO2 VCL GOLGA4 HMGA2 RORA PCCA PRKCA ARID1B EEF2 NAV2 CADM2 LMO7 SGIP1 ATP11A
SLC38A2 FTL AKAP13 NBEAL1 RBM25 B2M SLC2A3 HSP90B1 SEMA3D PDE3A HSP90AB1 KMT2C NALF1 HNRNPA2B1 FNIP1 PLCB1 CALR HERC4 MYO1E DSCAM RBPJ NKD1 H3-3B ZNF608 GNPDA1
PKM CXCL8 MT2A TXNIP CD55 ITGB1 ZBTB20 DOCK4 SEC31A MORF4L2 PTMA PEG10 IGF2 RSL24D1 HNRNPU RABGEF1 RPL35A ARID4B PSD3 MED13 MYOF PUM2 DST PTK2 SMYD3
TNS3 PGK1 ASPH P4HA1 PARD3 LOC102724023 RPLP1 ZC3HAV1 NFAT5 AFDN NPM1 RAP1B PRRC2C TENM3 GBE1 MACF1 PITPNC1 ERO1A FBXO11 SYAP1 SETD5 CUL3 FAM13A DLG1 HSPA5
